Organism: Mus musculus
Source: Enrichr library RummaGEO DrugPerturbations 2025
Set type: genes differentially expressed after treatment with a drug or compound
Resource: https://rummageo.com/

Up-regulated or higher (27):
Smad7, Numa1, Nr1d2, Fgf2, Sh2d4b, Zc3h6, ZNF169, Cnga1, Mturn, S100z, Carns1, Foxj1, Slc6a1, Fbxl12, Icos, Tecpr1, Lgals12, Clcf1, Chd2, Tgfb1i1, Kcnip2, Phf1, Rph3al, Garin5a, Dnah10,
Pkd1, Col11a2

Down-regulated or lower (35):
- Adam17 (a disintegrin and metallopeptidase domain 17)
- Aifm2 (apoptosis-inducing factor, mitochondrion-associated 2)
- Aspm (abnormal spindle microtubule assembly)
- Azin1 (antizyme inhibitor 1)
- Casp7 (caspase 7)
- Ccr1 (C-C motif chemokine receptor 1)
- Ctss (cathepsin S)
- Cyba (cytochrome b-245, alpha polypeptide)
- Dbi (diazepam binding inhibitor)
- E2f2 (E2F transcription factor 2)
- Fam111a (family with sequence similarity 111, member A)
- Gusb (glucuronidase, beta)
- H3-3A
- Hsd3b7 (hydroxy-delta-5-steroid dehydrogenase, 3 beta- and steroid delta-isomerase 7)
- Il15 (interleukin 15)
- Kctd12 (potassium channel tetramerisation domain containing 12)
- Lpgat1 (lysophosphatidylglycerol acyltransferase 1)
- Ncf4 (neutrophil cytosolic factor 4)
- Nucb2 (nucleobindin 2)
- Prdx2 (peroxiredoxin 2)
- Psrc1 (proline/serine-rich coiled-coil 1)
- Ptpn6 (protein tyrosine phosphatase, non-receptor type 6)
- Ptprs (protein tyrosine phosphatase receptor type S)
- Rps6ka1 (ribosomal protein S6 kinase A1)
- Sgk3 (serum/glucocorticoid regulated kinase 3)
- Sh3bgrl (SH3-binding domain glutamic acid-rich protein like)
- Sh3bp2 (SH3-domain binding protein 2)
- Slc2a6 (solute carrier family 2 (facilitated glucose transporter), member 6)
- Smim5 (small integral membrane protein 5)
- Spdl1 (spindle apparatus coiled-coil protein 1)
- Stap1 (signal transducing adaptor family member 1)
- Rp2 (retinitis pigmentosa 2 homolog)
- Tlr7 (toll-like receptor 7)
- Tmem256 (transmembrane protein 256)
- Tuba1c (tubulin, alpha 1C)

Gene set: GSE76183 1 V 0 IBRUTINIB MOUSE
Study: GSE76183
